Organism: Homo sapiens
Source: Enrichr library LINCS L1000 Chem Pert
Set type: genes differentially expressed after treatment with a drug or compound
Resource: https://clue.io/

Up-regulated or higher (185):
ABAT ABHD4 ACKR3 ACTA2 ACTG2 ADAMTS5 AFF1 ARID5B ASCL1 ASS1 ATP1B1 BBS1 BRD8 C1R C1S CALCOCO1 CBLB CBR3 CCN5 CCNG1 CCNG2 CDK5RAP3 CDKN1B CELF2 CLIP3
CLN3 CLU CNN1 COL21A1 COL2A1 COL3A1 CREG1 CRYAB DAPK1 DNAJB2 DST E2F2 EFEMP1 EFHC1 EFHD1 EIF3F EIF3H EIF4B EPHX1 EYA2 FAXDC2 FBLN1 FNBP1 FOXO4 FTH1
FXR1 GABARAP GABARAPL1 GBP2 GLUL GM2A GOLGB1 GPM6B GPNMB GRN H1-2 H2AC6 HBP1 HECA HIGD2A HLA-E HMGCR HMOX1 HOXA5 HSD17B11 HSPA8 HSPB1 ID3 IFITM1 IFITM2
IGBP1 IGF1R IGFBP3 IGFBP5 IL15 ISYNA1 ITGAV KIZ KLHL24 KRT13 KRT17 KRT19 LAMB2 LBH LETMD1 LGALS3BP LMBRD1 LMOD1 LOC220594 LTBP1 MAGED2 MATN2 MBNL2 MID1 MINK1
MKRN1 MXD4 MXI1 MXRA7 MYL9 MYLK N4BP2L1 NBR1 NDRG1 NOP53 NOTCH3 NUMA1 NUPR1 OFD1 OGA ORAI3 OS9 OSBPL9 OSER1 OSR2 OXTR PALLD PBXIP1 PDCD4 PDLIM1
PENK PFDN5 PIK3R3 PKIG PLCB4 PLPP3 PLXNB2 PNRC1 POLR1D PSAP PSG5 PTEN PTN QPRT RABGAP1L RALGDS RAPGEF2 RARRES1 RB1CC1 RCN1 RETREG2 RNASET2 RPL28 RPL31 SDC2
SELENOP SERINC3 SERPINA3 SH3BGRL SLC26A3 SNCAIP SNHG32 SOX4 SPTBN1 SQSTM1 ST13 ST6GALNAC2 SULT1A1 SYBU SYF2 TAGLN TMT1A TOX TPM1 TPP1 TTC28 TXNIP UBA7 UCP2 VAT1
VAV3 WDR48 WDTC1 YPEL1 YPEL5 ZDHHC7 ZMAT3 ZMIZ1 ZNF277 ZNF91

Down-regulated or lower (145):
ABCE1, ACSL1, ALOX5, AREG, ARHGDIA, ASPH, AZGP1, BOP1, BYSL, C1QBP, CALM1, CBFB, CCL19, CCND1, CCND3, CCR2, CCR7, CD36, CDC25A, CDC45, CEP15, CHST2, CILP, COL10A1, CTPS1,
CXCL1, CXCL9, CYCS, DCTPP1, DDX21, DKC1, DKK1, DTL, DUSP4, DUSP6, EEF1E1, EGR1, EIF2S1, EIF4EBP1, ELK3, EMG1, EMP1, EPHA2, EREG, ETV1, ETV5, EXOSC2, F2RL1, FABP5, FEN1,
FOSL1, GART, GINS1, GINS2, GLRX2, HBEGF, HMGA2, HNRNPAB, HOPX, ICMT, IER2, IER3, IFRD2, ITGA6, ITGB5, LIF, LMNB2, MAP4K4, MAP7, MCM2, MCM3, MCM4, MCM5, MCM6, MICAL2,
MMD, MMP1, MRPL12, MRPL15, MRPL3, MTHFD1, MYBL2, MYC, NAV3, NME1, NOP16, NRP1, NT5E, NXT1, PA2G4, PAICS, PCSK1, PDE4B, PDSS1, PHLDA1, PHLDA2, PLAU, PLAUR, PLEK2, PNO1,
PNP, POLE2, POLR3K, PPARG, PTGS2, PTPN12, PUS1, QPCT, RAI14, RANBP1, RRM2, RRS1, RUVBL1, RXYLT1, SLC16A3, SLC20A1, SNAI2, SNX10, SPRY2, SPRY4, SRGN, SRM, SRPX, SRSF7, STC1,
STEAP1, STX1A, SYNCRIP, TFDP1, TGFBR2, TIPARP, TIPIN, TM4SF1, TMEM158, TNC, TNFAIP6, TNFRSF12A, TUBB2A, TUBG1, UAP1, UCHL5, UNG, UPP1, VCAN, ZWINT

Set: LJP006 HME1 24H-geldanamycin-1.11
